Set: CPC005 A375 24H-sdm25n hydrochloride-10.0
Species: Homo sapiens
Database: Enrichr library LINCS L1000 Chem Pert
Set type: genes differentially expressed after treatment with a drug or compound
Resource: https://clue.io/

Up-regulated or higher (37):
AASS, ANKRD12, ARHGAP22, ATP1B1, BEX4, CLDND1, CLN3, CNPPD1, CTSE, DCAF8, DNMT1, DPT, DSP, DYNLT3, ELK4, EXOSC4, FSD1, GFUS, HEXB, IPPK, ITGA4, ITPR1, KLHL27, LMF2, LRPAP1,
MTCL1, NOP14-AS1, NRXN2, PATJ, PPBP, PPP1CA, PRKX, PTMA, SFRP1, SYNRG, TAPBPL, YME1L1

Down-regulated or lower (23):
- ADAM17 (ADAM metallopeptidase domain 17)
- AP1M2 (adaptor related protein complex 1 subunit mu 2)
- AQP1 (aquaporin 1 (Colton blood group))
- ARSL (arylsulfatase L)
- ASIC3 (acid sensing ion channel subunit 3)
- BICD2 (BICD cargo adaptor 2)
- BIN1 (bridging integrator 1)
- C6orf62 (chromosome 6 open reading frame 62)
- CADM4 (cell adhesion molecule 4)
- CAPNS1 (calpain small subunit 1)
- CCDC33 (coiled-coil domain containing 33)
- CDKN2D (cyclin dependent kinase inhibitor 2D)
- CMPK1 (cytidine/uridine monophosphate kinase 1)
- CPNE3 (copine 3)
- DNAAF2 (dynein axonemal assembly factor 2)
- FMO5 (flavin containing dimethylaniline monoxygenase 5)
- HEBP2 (heme binding protein 2)
- HEMK1 (HemK methyltransferase 1, mitochondrial release factors N(5)-glutamine)
- ICAM1 (intercellular adhesion molecule 1)
- OPLAH (5-oxoprolinase, ATP-hydrolysing)
- PPP1R17 (protein phosphatase 1 regulatory subunit 17)
- RETREG2 (reticulophagy regulator family member 2)
- TACC2 (transforming acidic coiled-coil containing protein 2)
